Organism: Homo sapiens
Source: Enrichr library LINCS L1000 Chem Pert
Set type: genes differentially expressed after treatment with a drug or compound
Resource: https://clue.io/

Up-regulated or higher (74):
- AAGAB (alpha and gamma adaptin binding protein)
- ABI2 (abl interactor 2)
- ADCY9 (adenylate cyclase 9)
- AGFG2 (ArfGAP with FG repeats 2)
- APMAP (adipocyte plasma membrane associated protein)
- ATP2A3 (ATPase sarcoplasmic/endoplasmic reticulum Ca2+ transporting 3)
- BTF3P11 (basic transcription factor 3 pseudogene 11)
- C1QA (complement C1q A chain)
- C1QB (complement C1q B chain)
- CCND2 (cyclin D2)
- CEP76 (centrosomal protein 76)
- CLCNKB (chloride voltage-gated channel Kb)
- CPD (carboxypeptidase D)
- CPSF4 (cleavage and polyadenylation specific factor 4)
- CYP2E1 (cytochrome P450 family 2 subfamily E member 1)
- DAPK1 (death associated protein kinase 1)
- DECR2 (2,4-dienoyl-CoA reductase 2)
- DLG3 (discs large MAGUK scaffold protein 3)
- DNAJA2 (DnaJ heat shock protein family (Hsp40) member A2)
- DSP (desmoplakin)
- DVL1 (dishevelled segment polarity protein 1)
- EID1 (EP300 interacting inhibitor of differentiation 1)
- EIF4G3 (eukaryotic translation initiation factor 4 gamma 3)
- ELK4 (ETS transcription factor ELK4)
- EPS8L1 (EPS8 signaling adaptor L1)
- FAM174B (family with sequence similarity 174 member B)
- FBLN2 (fibulin 2)
- GNAO1 (G protein subunit alpha o1)
- HTR5A (5-hydroxytryptamine receptor 5A)
- IGHM (immunoglobulin heavy constant mu)
- IL12A (interleukin 12A)
- IMPG1 (interphotoreceptor matrix proteoglycan 1)
- INTS9 (integrator complex subunit 9)
- IPO7 (importin 7)
- ITGA2 (integrin subunit alpha 2)
- ITPKC (inositol-trisphosphate 3-kinase C)
- KCNA2 (potassium voltage-gated channel subfamily A member 2)
- KCNJ5 (potassium inwardly rectifying channel subfamily J member 5)
- KCTD14 (potassium channel tetramerization domain containing 14)
- KDM3A (lysine demethylase 3A)
- LMX1B (LIM homeobox transcription factor 1 beta)
- MAPK1IP1L (mitogen-activated protein kinase 1 interacting protein 1 like)
- MYCBP2 (MYC binding protein 2)
- NCR1 (natural cytotoxicity triggering receptor 1)
- NPM1 (nucleophosmin 1)
- OCM2 (oncomodulin 2)
- OGT (O-linked N-acetylglucosamine (GlcNAc) transferase)
- ORC1 (origin recognition complex subunit 1)
- PGAM1 (phosphoglycerate mutase 1)
- PHC1 (polyhomeotic homolog 1)
- PIN1P1 (peptidylprolyl cis/trans isomerase, NIMA-interacting 1 pseudogene 1)
- PLCE1 (phospholipase C epsilon 1)
- PNP (purine nucleoside phosphorylase)
- POGLUT2 (protein O-glucosyltransferase 2)
- POLR2I (RNA polymerase II subunit I)
- POU3F2 (POU class 3 homeobox 2)
- PSMF1 (proteasome inhibitor subunit 1)
- RAD50 (RAD50 double strand break repair protein)
- RB1 (RB transcriptional corepressor 1)
- RIF1 (replication timing regulatory factor 1)
- SNX11 (sorting nexin 11)
- SRCAP (Snf2 related CREBBP activator protein)
- STUM (stum, mechanosensory transduction mediator homolog)
- TAF1A (TATA-box binding protein associated factor, RNA polymerase I subunit A)
- TBC1D1 (TBC1 domain family member 1)
- TCTN1 (tectonic family member 1)
- TRIM13 (tripartite motif containing 13)
- TRPM3 (transient receptor potential cation channel subfamily M member 3)
- TXNRD1 (thioredoxin reductase 1)
- WIPF2 (WAS/WASL interacting protein family member 2)
- WNT7A (Wnt family member 7A)
- WSB2 (WD repeat and SOCS box containing 2)
- ZWILCH (zwilch kinetochore protein)
- ZWINT (ZW10 interacting kinetochore protein)

Down-regulated or lower (45):
CRB1, DPYD, GLUD2, GARRE1, DNAAF2, SPR, SATB1, GMIP, CACNB1, PFKL, BABAM2, HHEX, TSPAN3, CREBBP, CCDC33, PSMC6, HES1, C3, ADAMTS2, NOSIP, EDNRB, DCPS, DHRS2, ARL3, CBLB,
DTNA, ASAP3, ZMIZ1, AP3S2, ASB1, DPT, RFC2, ABCG1, PTGS1, DSCR4, CDKN1C, ITGB3BP, TMEM109, CPNE6, PVRIG, AHCYL2, CASP6, FLOT1, COL10A1, CPS1

Gene list: CPC004 HCC515 24H-quetiapine-10.0
